CPC009 HEPG2 6H-BRD-K28366633-10.0
Homo sapiens, Enrichr library LINCS L1000 Chem Pert

Set type: genes differentially expressed after treatment with a drug or compound
Resource: https://clue.io/

Up-regulated or higher (95):
- DVL1 (dishevelled segment polarity protein 1)
- KDM4A (lysine demethylase 4A)
- DICER1 (dicer 1, ribonuclease III)
- PKP3 (plakophilin 3)
- PPP1R14B (protein phosphatase 1 regulatory inhibitor subunit 14B)
- ERAP1 (endoplasmic reticulum aminopeptidase 1)
- DENR (density regulated re-initiation and release factor)
- GFI1 (growth factor independent 1 transcriptional repressor)
- HLF (HLF transcription factor, PAR bZIP family member)
- MAGOHB (mago homolog B, exon junction complex subunit)
- HSP90B1 (heat shock protein 90 beta family member 1)
- MYO1F (myosin IF)
- IQCC (IQ motif containing C)
- CHCHD7 (coiled-coil-helix-coiled-coil-helix domain containing 7)
- FTSJ1 (FtsJ RNA 2'-O-methyltransferase 1)
- ZNHIT3 (zinc finger HIT-type containing 3)
- NRP2 (neuropilin 2)
- GSN (gelsolin)
- SIGLEC8 (sialic acid binding Ig like lectin 8)
- BSPRY (B-box and SPRY domain containing)
- FAM149B1 (family with sequence similarity 149 member B1)
- CAD (carbamoyl-phosphate synthetase 2, aspartate transcarbamylase, and dihydroorotase)
- THRA (thyroid hormone receptor alpha)
- IL27RA (interleukin 27 receptor subunit alpha)
- ARIH2 (ariadne RBR E3 ubiquitin protein ligase 2)
- COQ8A (coenzyme Q8A)
- ASRGL1 (asparaginase and isoaspartyl peptidase 1)
- CDHR1 (cadherin related family member 1)
- GBE1 (1,4-alpha-glucan branching enzyme 1)
- ZNF586 (zinc finger protein 586)
- TM9SF1 (transmembrane 9 superfamily member 1)
- ADH5 (alcohol dehydrogenase 5 (class III), chi polypeptide)
- INVS (inversin)
- ACTG1 (actin gamma 1)
- FRMPD1 (FERM and PDZ domain containing 1)
- NALF1 (NALCN channel auxiliary factor 1)
- ASMTL (acetylserotonin O-methyltransferase like)
- CAPZA2 (capping actin protein of muscle Z-line subunit alpha 2)
- ZNF862 (zinc finger protein 862)
- ZNF83 (zinc finger protein 83)
- AMZ2 (archaelysin family metallopeptidase 2)
- ABR (ABR activator of RhoGEF and GTPase)
- ADRA1A (adrenoceptor alpha 1A)
- CCL25 (C-C motif chemokine ligand 25)
- NCKAP1 (NCK associated protein 1)
- HNF4A (hepatocyte nuclear factor 4 alpha)
- HEBP1 (heme binding protein 1)
- KCNMA1 (potassium calcium-activated channel subfamily M alpha 1)
- LOXL1 (lysyl oxidase like 1)
- NREP (neuronal regeneration related protein)
- MAP2K4 (mitogen-activated protein kinase kinase 4)
- CCR3 (C-C motif chemokine receptor 3)
- SLC35A1 (solute carrier family 35 member A1)
- IL16 (interleukin 16)
- PHGDH (phosphoglycerate dehydrogenase)
- TNFRSF11B (TNF receptor superfamily member 11b)
- STIMATE (STIM activating enhancer)
- KIF5C (kinesin family member 5C)
- POU3F2 (POU class 3 homeobox 2)
- SLC5A6 (solute carrier family 5 member 6)
- CGGBP1 (CGG triplet repeat binding protein 1)
- MVB12B (multivesicular body subunit 12B)
- XYLB (xylulokinase)
- HOMER2 (homer scaffold protein 2)
- SH3BP5 (SH3 domain binding protein 5)
- HLTF (helicase like transcription factor)
- HSPG2 (heparan sulfate proteoglycan 2)
- API5 (apoptosis inhibitor 5)
- FN1 (fibronectin 1)
- ASB4 (ankyrin repeat and SOCS box containing 4)
- ATP6V0E1 (ATPase H+ transporting V0 subunit e1)
- IFNGR1 (interferon gamma receptor 1)
- PTK2B (protein tyrosine kinase 2 beta)
- GJB3 (gap junction protein beta 3)
- KIAA0319 (KIAA0319)
- ERLIN1 (ER lipid raft associated 1)
- COCH (cochlin)
- TBC1D1 (TBC1 domain family member 1)
- KCNF1 (potassium voltage-gated channel modifier subfamily F member 1)
- RERE (arginine-glutamic acid dipeptide repeats)
- MPC2 (mitochondrial pyruvate carrier 2)
- CLOCK (clock circadian regulator)
- TJAP1 (tight junction associated protein 1)
- ITIH4 (inter-alpha-trypsin inhibitor heavy chain 4)
- MELK (maternal embryonic leucine zipper kinase)
- ERG (ETS transcription factor ERG)
- ATRAID (all-trans retinoic acid induced differentiation factor)
- ADAM17 (ADAM metallopeptidase domain 17)
- THG1L (tRNA-histidine guanylyltransferase 1 like)
- OGFRL1 (opioid growth factor receptor like 1)
- ESR1 (estrogen receptor 1)
- NUDT7 (nudix hydrolase 7)
- PATJ (PATJ crumbs cell polarity complex component)
- DKFZP434A062 (uncharacterized LOC26102)
- GAS2 (growth arrest specific 2)

Down-regulated or lower (64):
ABCD1 ABCG1 ARHGAP26 ARPC4 ATG3 ATP6V0C ATXN1 BBLN BBS7 CALR CD164 CDC42BPA CHKA CHRNB1 CHRNE CHRNG CIB2 CNOT4 CRYZ DAG1 DCAF8 DENND1A DHRS2 DNAJB1 DOCK9
DSCR4 DTNB DUSP3 EBP EGFR EID1 EPRS1 EYA2 FH FOLH1 GFAP GNAS H2BC8 HEXB HLA-DMA HLA-F-AS1 HOXD11 HTT ICAM3 IGF2R IGFALS IGFBP1 IGFBP2 ITCH ITGA2B
LHCGR NOP14-AS1 NRSN2 PIK3R4 PLSCR1 PSME2 PTPN12 RENBP RFX5 RPN1 SHTN1 SPAG7 TARBP1 WDR26
